# Follicular Regulate Cytotoxic-Like Helper GSE133533 2

Organism: Mus musculus
Source: Enrichr library RNAseq Automatic GEO Signatures Mouse
Set type: genes differentially expressed between conditions of a GEO RNA-seq study

Up-regulated or higher (249):
2900026A02Rik, 9930022D16Rik, Abca1, Acer3, Acod1, Acy3, Adam33, Adam6b, Agl, Ahcyl1, Aifm2, Akr1b8, Aldh6a1, Aldoc, Amd2, Amph, Ankrd55, Anxa11, Anxa2, Arfgef3, Arhgef25, Arhgef5, Arl6, Atl3, Atp13a4,
Axl, Bmp1, Btla, C3, Ca5b, Cabyr, Camsap1, Cand2, Capg, Capn5, Ccdc136, Ccdc50, Ccdc80, Ccl28, Ccp110, Ccr8, Cd109, Cd81, Cd83, Cdc25b, Cdh23, Cdk6, Cebpa, Celf3, Celf5,
Cemip, Cep170b, Cerk, Chi3l1, Chml, Clcn5, Clec7a, Clgn, Coro2a, Cpne7, Cpt1c, Creb3l2, Crybg2, Csf1, Csgalnact1, Cyfip1, Dab2ip, Deup1, Dgki, Dlec1, Dmwd, Dnase1l3, Dok3, Dstn, Dusp16,
Dync2h1, Eea1, Eno2, Erdr1x, Fah, Fam135a, Flnb, FUT10, Gab2, Gas2l1, Gdpd5, Gfra1, Ggt7, Gm12070, GM21967, Gna12, Gna14, Gpc1, Gpr35, Grik5, Grip2, Gse1, Gsn, Gtf2ird1, Gucy1b1,
H1f10, Hc, Hgfac, Hip1, Ica1, Ica1l, Ighd, Ighj1, Ighj3, Ighj4, Ighm, Iglon5, Ikzf4, Il1r2, Il23r, Impa2, Irf5, Itgae, Itpr1, Kcnq1, Kdm2b, Klhdc2, Klrg1, Ksr2, Lama5,
Lamc1, Lamp2, Ldlrad4, Lgals3, Lgalsl, Lima1, Liph, Lmtk3, Lrig1, Lrp3, Lrrc32, Lrrfip2, Lsr, Luc7l2, Magi3, Map6, Mapk8ip1, Matk, Mex3b, Mgat4b, Mical3, Micall2, Mid2, Myo1e, Myo1h,
Myo5a, Naprt, Ncoa1, Nf1, Ngly1, Niban2, Nipa2, Nlgn2, Nnt, Npc1, Nrbp2, Nsmf, Oaf, Ocrl, Osbpl3, Pard6g, Pcdhgc3, Pear1, Penk, Phlpp1, Plcb4, Plekhg5, Plxnb1, Ppfibp1, Prss41,
Ptgfrn, Ptpn3, Rab26, Raf1, Ralgds, Ralgps1, Rassf6, Reep3, Rgs11, Rhbdf1, Rnf149, Rph3a, Rubcnl, Sack1g, Sanbr, Sec16b, Serinc5, Serp2, Serpinb6a, Sft2d2, Sh3bgrl, Sh3bgrl2, Sh3rf2, Slc16a3, Slc1a4,
Slc22a15, Slc2a6, Slc4a7, Slc6a6, Slc6a9, Slc7a10, Slc7a1, Xdh, Sostdc1, Spint1, Ssbp2, Ssh3, Ssx2ip, Stk40, Stom, Ston1, Stx11, Tbc1d4, Tead3, Tiam1, Tigit, Tjp2, Tmbim1, Tmc3, Tmem131,
Tmem267, Tmem38b, Tmem63c, Tmtc1, Tnfrsf4, Tox2, Tshz2, Tspan2, Tspoap1, Ttbk1, Ttc39c, Ttn, Tubb6, Ublcp1, Vat1l, Wasf1, Wls, Wwp2, Ybx3, Zap70, Zbtb47, Zc3h12c, Zcchc18, Znrf1

Down-regulated or lower (250):
0610030E20Rik, 9930111J21Rik2, Abcb1a, Abcg3, Acss1, Actn1, Adamtsl2, ADSS, Aff1, Afp, Aplp2, App, Ar, Armc7, Arrdc3, Asap2, Asb2, Atp6v0a2, Bach2, Bank1, BC094916, Bcl9l, Bmp7, Bst2, Ccnd2,
Ccr7, Cd5, Cd55, Cd6, Cd79a, Cdh24, Ceacam-ps1, Cers6, Chrm4, Chst15, Chst3, Cmya5, Cpeb1, Cpq, Ctla2a, Ctsc, Ctsd, D16Ertd472e, Cr2, Dipk1a, Dnai4, Dtx1, Dtx4, Dusp6, Egr1,
Eomes, Esm1, Etv3, Eya2, Ezh1, Fasl, Fbxl12, Fgf13, Foxo3, Foxp1, G430095P16Rik, Galnt10, Gbp2, Gbp3, Gdf11, Gimap4, Gimap6, Gimap7, Gm10443, Gm12338, Gm43802, Gm6055, Gngt2, Gpatch4, Gpr132,
Gpr146, Gpr18, Gpr55, Gpr65, Grap2, Greb1l, Gvin3, Gzmk, H1f2, Hic1, Hmgb1-ps5, Hnrnph3, Hs3st3b1, Ier2, Ifi203, Ifi206, Ifi208, Ifi209, Ifi213, Ifi47, Ifit1, Ifit1bl1, Ifit3, Igflr1, Il12rb2,
Il17ra, Il27ra, Il4ra, Il7r, Inip, Isg15, Itga4, Itgb2, Jakmip1, Kbtbd11, Mpp1, Kitl, Klf6, Klhl4, Klk1b27, Klk1b9, Kpna2-ps, Krt10, Lats2, Lmo4, Lrrn3, Luzp1, Ly6a, Lypd6b, Map3k1,
Map4k3, Marcks, Mboat1, Mcoln3, Mctp2, Mettl13, Mfhas1, Mgat4a, Mib1, Mob3a, Mpp2, Ms4a4b, Ms4a6b, Myb, Myl12b, Nefh, Nherf1, Nkg7, Nlk, Noc2l, Npc2, Ntn1, Oas1a, Oas2, Osbpl1a,
Osbpl6, Otulinl, P2ry10b, Pag1, Pdcd4, Pde2a, Pde3b, Pglyrp2, Pik3r1, Pik3r5, Pip4k2a, Pitpnc1, Plcxd2, Pltp, Plxna1, Ppm1h, Ppp1r12a, Ppp1r13b, Ppp1r18, Ppp3ca, Prag1, Pramel12, Prdm1, Prkce, Ptger4,
Ptpn7, Ralgps2, Rasal3, Rasgrf2, Rasgrp1, Rbm38, Recql, Rell1, Rflnb, Rigi, Rnase4, Rnf113a2, Rpl37rt, Rreb1, Rtn4rl1, Rtp4, Rundc3b, Saraf, Sash3, Scd1, Scml4, Septin6, Serpina9, Sh3kbp1, Sidt1,
Sirt7, Slamf7, Slc12a7, Slc16a5, Slc25a23, Slc46a1, Slfn5, Smad3, Smg7, Snrk, Sntb2, Sqle, St3gal5, Stim2, Stk39, Syde1, Syt3, Sytl2, Tacc2, Taf1a, Tanc1, Tbx21, Tcn2, Tdrp, Tesc,
Tgfbr3, Themis, Thy1, Tlk1, Tmem154, Tmprss13, Tpst2, Trappc8, Trat1, Trav12d-2, Trav12n-2, Trdc, Treh, Txnip, Ube2d1, Unc5a, Usp14, Vav3, Whrn, Wnt10a, Zfp120, Zfp268, Zfp652, Zfp773, Zkscan1

Study: GSE133533
